Neuron-enriched Genes In Mouse Cortex PMID25186741
Homo sapiens, Enrichr library HDSigDB Human 2021

Study: PMID:25186741
Set type: gene signatures collected for Huntington's disease research
Resource: https://www.hdinhd.org/

Genes (37):
- ROBO2 (roundabout guidance receptor 2)
- STMN2 (stathmin 2)
- DPYSL5 (dihydropyrimidinase like 5)
- ECEL1 (endothelin converting enzyme like 1)
- GRM2 (glutamate metabotropic receptor 2)
- SNHG11 (small nucleolar RNA host gene 11)
- NXPH4 (neurexophilin 4)
- MAB21L1 (mab-21 like 1)
- GDF5 (growth differentiation factor 5)
- ISLR2 (immunoglobulin superfamily containing leucine rich repeat 2)
- CLSTN2 (calsyntenin 2)
- TP73 (tumor protein p73)
- BHLHE22 (basic helix-loop-helix family member e22)
- ELAPOR1 (endosome-lysosome associated apoptosis and autophagy regulator 1)
- DLX2 (distal-less homeobox 2)
- CELF6 (CUGBP Elav-like family member 6)
- EBF3 (EBF transcription factor 3)
- EBF1 (EBF transcription factor 1)
- NPPC (natriuretic peptide C)
- SLC17A6 (solute carrier family 17 member 6)
- BCL11A (BCL11 transcription factor A)
- CACNA2D2 (calcium voltage-gated channel auxiliary subunit alpha2delta 2)
- CELF4 (CUGBP Elav-like family member 4)
- DLX6-AS1 (DLX6 antisense RNA 1)
- SST (somatostatin)
- MRAP2 (melanocortin 2 receptor accessory protein 2)
- RELN (reelin)
- SYNDIG1L (synapse differentiation inducing 1 like)
- NPY (neuropeptide Y)
- NHLH2 (nescient helix-loop-helix 2)
- TMEM130 (transmembrane protein 130)
- VGF (VGF nerve growth factor inducible)
- NPAS4 (neuronal PAS domain protein 4)
- SLC32A1 (solute carrier family 32 member 1)
- DLX1 (distal-less homeobox 1)
- TBR1 (T-box brain transcription factor 1)
- LHX5 (LIM homeobox 5)
